# CPC020 A375 6H-BRD-K06666320-10.0

Organism: Homo sapiens
Source: Enrichr library LINCS L1000 Chem Pert
Set type: genes differentially expressed after treatment with a drug or compound
Resource: https://clue.io/

Up-regulated or higher (153):
AAGAB, ABHD3, ACKR4, ACO2, ADCY2, ADH5, ADRB3, AFF1, AGO2, AGTR1, AGTR2, AKR1B1, AKR1C3, ALDH18A1, ALDH6A1, AP2S1, APOA1, APOOL, ARFGAP1, ARHGAP19, ARID5B, ARMC1, ASCL1, ASPA, ASS1,
ATF1, ATF2, ATOH1, ATP1A1, ATP2A3, ATP2B3, ATP2C1, ATXN10, ATXN2L, BABAM2, BAZ2A, BCKDK, BCL10, BCLAF1, BCR, BHLHE40, BNIP3L, C6orf47, CACNA1A, CADM4, CCND2, CD244, CDC40, CDC45, CDKN2A,
CEBPD, CEP68, CEP72, CEP83, CERS4, CHMP1B, CIAPIN1, CLCNKB, CLDN7, CLN8, COCH, COPZ1, CTBP2, DCAF11, DECR2, DHRS7, DIPK2B, DLEC1, DNAJC24, DNAJC9, DPF2, EDEM3, EHD1, EI24, EIF4E,
EMC7, EN1, EPB41L3, EPS8, ETF1, FAM182B, FAM234B, FDFT1, FKBP1A, FLJ42627, GAPDH, GGCX, GRN, GTF2H2B, GYS1, HLA-DRA, HNRNPA3, HNRNPH3, IGFBP1, IGFBP2, IL15, IPO5, ITGB3, ITIH3, JPT2,
KAT7, KCND3, KHDRBS3, KIF18B, KIF22, KIF5B, KRT34, LHCGR, LIMCH1, LOX, LOXL3, MAP3K3, MIA2, MIR9-1HG, MIS18A, MLN, MTCL1, NEU2, NOP14-AS1, NPAS1, NR2E3, NR2F6, OTOF, P4HA2, PAX8,
PCLAF, PHKB, PIGF, PMPCA, PNLIPRP2, PRY, PTMA, PYY, RAB3GAP1, RAC2, RAP1GAP, RARB, RREB1, RTN3, SEC63, SMNDC1, ST3GAL6, SYK, TBC1D1, UBE2C, WASHC3, XBP1, ZNF768, ZNF93, ZPBP,
ZRSR2, ZSCAN12, ZYX

Down-regulated or lower (69):
- AAK1 (AP2 associated kinase 1)
- ACTB (actin beta)
- ADAMTS2 (ADAM metallopeptidase with thrombospondin type 1 motif 2)
- AICDA (activation induced cytidine deaminase)
- ALDH9A1 (aldehyde dehydrogenase 9 family member A1)
- AMDHD2 (amidohydrolase domain containing 2)
- AMPD1 (adenosine monophosphate deaminase 1)
- ARHGAP25 (Rho GTPase activating protein 25)
- ARHGAP28 (Rho GTPase activating protein 28)
- BABAM2 (BRISC and BRCA1 A complex member 2)
- BAMBI (BMP and activin membrane bound inhibitor)
- BATF (basic leucine zipper ATF-like transcription factor)
- BBS4 (Bardet-Biedl syndrome 4)
- BECN1 (beclin 1)
- BRD3OS (BRD3 opposite strand)
- CA12 (carbonic anhydrase 12)
- CADM4 (cell adhesion molecule 4)
- CAPNS1 (calpain small subunit 1)
- CAPRIN1 (cell cycle associated protein 1)
- CBR3 (carbonyl reductase 3)
- CDC27 (cell division cycle 27)
- CDC42 (cell division cycle 42)
- CENPC (centromere protein C)
- CHST3 (carbohydrate sulfotransferase 3)
- CNOT4 (CCR4-NOT transcription complex subunit 4)
- CUL9 (cullin 9)
- DAG1 (dystroglycan 1)
- DEGS1 (delta 4-desaturase, sphingolipid 1)
- DMAC2L (distal membrane arm assembly component 2 like)
- DNAJC1 (DnaJ heat shock protein family (Hsp40) member C1)
- DSCC1 (DNA replication and sister chromatid cohesion 1)
- DSG2 (desmoglein 2)
- DYNLL1 (dynein light chain LC8-type 1)
- EGFL6 (EGF like domain multiple 6)
- EML3 (EMAP like 3)
- FGF18 (fibroblast growth factor 18)
- FKBP4 (FKBP prolyl isomerase 4)
- GLI2 (GLI family zinc finger 2)
- GNAS (GNAS complex locus)
- GNPAT (glyceronephosphate O-acyltransferase)
- GPR31 (G protein-coupled receptor 31)
- HFE (homeostatic iron regulator)
- HROB (homologous recombination factor with OB-fold)
- IL1R1 (interleukin 1 receptor type 1)
- IL6ST (interleukin 6 cytokine family signal transducer)
- INPP1 (inositol polyphosphate-1-phosphatase)
- IQGAP1 (IQ motif containing GTPase activating protein 1)
- KLF9 (KLF transcription factor 9)
- LOC100505960
- MPP3 (MAGUK p55 scaffold protein 3)
- MYDGF (myeloid derived growth factor)
- NGRN (neugrin, neurite outgrowth associated)
- NRAS (NRAS proto-oncogene, GTPase)
- PAGR1 (PAXIP1 associated glutamate rich protein 1)
- PSEN2 (presenilin 2)
- PSMD2 (proteasome 26S subunit ubiquitin receptor, non-ATPase 2)
- PSME2 (proteasome activator subunit 2)
- PTPRK (protein tyrosine phosphatase receptor type K)
- RALA (RAS like proto-oncogene A)
- SKIC2 (SKI2 subunit of superkiller complex)
- SLC19A4P (solute carrier family 19 member 4, pseudogene)
- SPOCK3 (SPARC (osteonectin), cwcv and kazal like domains proteoglycan 3)
- SQOR (sulfide quinone oxidoreductase)
- STAT3 (signal transducer and activator of transcription 3)
- STAT5B (signal transducer and activator of transcription 5B)
- TSPAN3 (tetraspanin 3)
- UCP3 (uncoupling protein 3)
- ZNF451 (zinc finger protein 451)
- ZSCAN9 (zinc finger and SCAN domain containing 9)
